# CPC006 VCAP 24H-arachidonyl trifluoro-methyl ketone-80.0

Organism: Homo sapiens
Source: Enrichr library LINCS L1000 Chem Pert
Set type: genes differentially expressed after treatment with a drug or compound
Resource: https://clue.io/

Up-regulated or higher (201):
CEP170, CCR3, DERA, CEP97, ERGIC3, DSG1, GAPDH, ANKRA2, APEH, GADD45A, ELP4, ARG2, CCHCR1, EIF1AX, CHIT1, IL17RC, ATP9A, CD4, ITGA5, RNMT, GREM1, ANKRD12, C11ORF48, PKP3, CETN1,
TMEM258, HSD17B11, DCAF10, STK25, BAP1, HLF, TP53, HIGD2A, CFH, CT62, AKIRIN2-AS1, RENBP, CCDC6, PTGDR, COQ8A, ANXA2P2, CYBB, KLHL21, ST6GALNAC2, FAS, EFCAB11, CACNA1D, NR0B2, CANT1, BNC2,
EPOR, ANP32A, ABAT, CCL25, AP5S1, PYY, CSN3, DICER1, HSPH1, TPI1, RETREG2, ADH5, AKR1C2, AKAP13, KIF18B, IGSF9B, COTL1, EPAS1, AKAP8L, CD93, ARID5B, MBNL2, APOBEC3G, DPT, XK,
HNRNPA3, ACTN2, ASF1A, LSM14A, FBXO24, ADCYAP1, NCK1, FAM168B, CLEC16A, ARHGEF3, GLRA3, FAM53C, FIS1, CALCRL, ESR1, LAP3, CSN1S1, MARS1, C5, NPHP4, EZH1, SYNGR3, CD81, KNG1, CDHR1,
ATAD2, CGA, ANXA2P1, DYNC1LI1, GNAQ, CD33, NPRL3, ALOX5AP, SPACA9, H4C1, H2AC11, ICA1, HSP90B1, WASHC3, AASS, APPBP2, STK10, JUN, CDH15, ARID1A, APOE, EFNB2, CLN3, GTSE1, EDEM3,
DPM2, SOCS2, NQO2, TBC1D1, ERG, SOX11, P4HTM, CCNA2, CCDC25, DTL, PLPBP, MNAT1, VWA7, DNMT3L, SOS2, GPX3, ERLIN1, AMT, NPY, ARHGAP12, ASMTL, OARD1, HADHA, AKAP9, MAP3K7,
CNTN1, CBLL1, FRS2, MYLK, RABL6, LYRM1, BPESC1, MAIP1, XBP1, CAPRIN1, MELK, ADCY9, ATP2A3, BTNL2, TEX41, COCH, PTK2B, MVB12B, AQP1, RITA1, RNF34, FH, ALDOB, ABCA1, MPC2,
BMP7, ETV2, SYK, DAG1, EEF1D, BABAM2, MAGEB2, AMZ2, PHGDH, EPN2, POLD4, EP300, NR0B1, FBXO9, BCL10, CASKIN2, AKT3, DDX18, GAR1, DCUN1D4, PGRMC1, COL4A3, SLC35F6, LOXL1, DRD1,
RGS2

Down-regulated or lower (171):
ZNHIT6, APOA1, ACSL5, CACNG2, BAZ2A, ZYX, SLC26A1, GZMH, DYRK4, MAPK9, BCL7A, IGSF3, KPNB1, DGKA, AFF1, ZNF839, ZNF84, PARM1, ZNRF4, LPGAT1, DPT, ANAPC5, ADM, CTTN, ITCH,
CASP2, IL16, KDM3B, DNASE2, OPRM1, AMH, COX5B, CCDC40, GOLGA8A, ADGRA2, FXYD7, ZSCAN12, CPSF7, ZNHIT3, ALDH6A1, AP2S1, FOLH1, GABRG2, DUSP3, DOT1L, GAS7, ZNF862, PRKACA, ZNF79, HS6ST1,
DTNA, CAPN2, ESRRA, AMD1, RLBP1, CES1, ZSCAN2, DKC1, ZPBP, CABIN1, PCLAF, LINC01565, PLCB3, ANXA2, ZNF93, ZNF783, LRIT1, DPP6, RRP12, TSLIG2, TRAPPC6A, BCAT1, INTS3, DOC2B, ARF1,
PSMG1, SMNDC1, PTK2, ZNHIT1, CD40, AGK, DENND3, AUH, ZNHIT2, CCPG1, ZSCAN16, ALDH4A1, TMT1A, DGCR5, LAMB4, PROS1, ARIH2, ABHD6, PTPN21, GNA11, CDHR5, ZMYM2, CETN3, NPR1, ATP6V1D,
YRDC, H2AC4, FLJ13224, YKT6, RXYLT1, TGFBR2, CMPK1, PAICS, RFX5, GPR161, ZSCAN18, CDK19, ATP2C1, HGF, CNOT4, DIMT1, EPS8L2, CACNG1, CBFA2T2, BCL6, KYAT3, CD4, ABCD1, KDM6A, DICER1,
ATXN1, HFE, CYP51A1, PTPRB, COPB2, CPNE3, NR2E3, CCDC30, ACKR1, CTNNA1, CBLB, HLA-DRA, MBNL1, RREB1, TJP1, ANXA2P3, BCAR3, CDC25A, CMA1, CYP1A1, H2AC6, CDC16, DOCK9, ZP2, COBLL1,
CCNG1, ZRSR2, ARMC1, UBE3C, ERBB2, CAMK2A, TENT4A, IKBKB, CLIC3, HSPA1A, TRAM2, PPP1CA, GUCY1A2, UTP25, DCP1A, DNAJB4, MSH6, ME2, L1CAM, CHUK, GABRR2
